Organism: Mus musculus
Source: Enrichr library RNAseq Automatic GEO Signatures Mouse
Set type: genes differentially expressed between conditions of a GEO RNA-seq study

Up-regulated or higher (250):
BC021767 Trim56 Ewsr1 AC132444.6 Zfp65 Ces2b Cfap97 Zfp955b Chic1 Eif2ak2 Kcnq3 Creb5 5730480H06Rik Gm10521 Polq Obox4-ps2 Fyco1 Cwf19l2 Gm11847 Obox4-ps1 Prpf31 Fktn Zfp174 Aff1 Zfp551
Gm14391 Gm14419 Gcnt4 Nphp1 Apoo-ps Gm28778 RP23-218K15.5 Gm5869 Ddx46 Fmn2 Rrh Mup-ps17 Gm15429 Gm6641 Inpp1 Usp29 Gm18776 Dync2i1 GM21897 Ipp Gm4459 Cntnap5a Eif4a-ps4 Cacna1e Gm38303
Gm9938 Dcbld2 Drc1 Rps13-ps1 Urad Zfp969 Ift54 Gm14399 Zc3h13 Rps12 Tmprss11a GM9985 Gapdhrt2 Ap4e1 Gm7332 Gm4149 Nrdc Lrrn4cl Trim44 Gm37240 Asap2 Abl2 Uprt Paip2b Tmem127
Gm6565 Gm6206 Armc2 Trim26 Hmgb3-ps Mettl4 Rab11b-ps2 Gm10297 Vmn1r61 Gm38393 Msi2 Adgrl3 GM10040 Bod1l Smcr8 Pot1a Srgap3 Mmachc Trim34a Arhgef37 Mdc1 GM21833 Zfp955a Gm13340 Csnk2a1-ps3
Cyp2c53-ps Vwa3a Gm8325 Cmtr1 Gm4332 Fam229b Gm5834 Ncbp3 Zfp37 Slco5a1 Gabpb2 Cdnf Rrp8 B230307C23Rik Gm43540 Ccl28 Mrip-ps Skint8 BC106179 Pate9 Zbtb32 Gigyf2 Smc1a Hdac9 S2bpcox16
Lrfn5 Dok6 Tmem72 Dis3 Caps2 Mbtps2 Zmpste24 Lyrm2 Rgs11 Tuft1 Tnrc6b Alx4 Slc60a2c Itgb3 Amd2 Zfp799 Chst3 Adck1 Zan Nat1 Ikzf4 Fv1 Ppef1 Zkscan8 R3hcc1
Tnfsf15 Skint4 GM17571 Rrp1b Slc38a11 Snrnp35 Stx1b Gm10052 Brwd3 Gm43960 Llph-ps2 Tmem253 3300002I08Rik Dph6 Bcl2l2 Ccdc15 Gm12696 Recql5 Gm17952 Rdh1 9930111J21Rik2 AU022252 Gm45234 Tmem130 Tspyl4
Inhba Gm14325 Cacna2d4 Wdr25 Zyg11a Gbp11 Clcn7 Tmem177 Zfp866 Ankef1 Nsun3 Fat3 Zfp442 Obox4-ps3 Mup-ps6 Stra6l Sack1c Cd4 Slc26a3 Fhip2b AC182748.3 Gm29609 Tmem245 Rpl39-ps1 Smim7
Prok1 Diaph2 Ap3s2 Rrp15 Cep128 Gm7334 Gm43802 Or51ab3 Rad54l2 Gpalpp1 GM17305 Bhmt1b Ttc33 Gm2026 Ndufs6b Scaper Zkscan7 Acox3 Gm9800 Sh3rf3 Hnrnpr Dars2 Jmjd4 Rpl35rt Gm20121
Xirp1 Rbm41 Hycc2 Oxsm Anp32e Zfp646 Gjb1 Rs1 A730061H03Rik D430019H16Rik Dcph1 Rrp12 Ifi203 A430033K04Rik Slc9b2 BC068281 Rtcb Ddi2 Ptch1 Gm44984 Pbrm1 Mup-ps18 Gm14326 Appl1 Gm21049

Down-regulated or lower (250):
2300009A05Rik, 2410004B18Rik, 9130401M01Rik, Acot7, Akirin2, Akr7a5, Amfr, Arfgap3, Arl6ip4, Arpc2, Atp5f1e, Atp5mj, Atp5mk, Atp6v0d1, Aven, Bag1, Bckdhb, Bcl7b, Bcl7c, Bin1, Bod1, Brk1, Btbd1, C1qbp, Camk2n1,
Capns1, Capzb, Cbr1, Cdk2ap1, Cdk4, Cdk9, Cgrrf1, Chic2, Cideb, Cisd3, Clptm1l, Cmas, Cnn3, Comtd1, Cope, Copz2, Cox6a1, Crls1, Csnk2a2, Ctsb, Cuta, CYHR1, Cyrib, Cyth2, D8Ertd738e,
Dctpp1, Ddrgk1, Dpm1, Dusp28, Edf1, Egln1, Eif3f, Eif3g, Eif3h, Emc3, Emc7, Eno1, Fam162a, Fau, Fkbp1a, Fndc4, Fnta, Fth1, Gars1, Gata6, Gfer, Gkap1, Cycs, Gm13394, Gm29216,
GM43796, Gm4963, Gm6293, Gnas, Gnb1, Gpi1, Gpr180, Gsk3a, Guk1, H13, H2-K1, Hacd2, Hba-a1, Herpud2, Hexa, Hnrnpab, Hras, Hsd17b8, Htatip2, Hypk, Idh2, Ing1, Ipo5, Itm2b, Jaml,
Kbtbd4, Kcmf1, Klf16, Lsm12, Lyar, Lyrm4, Macroh2a1, Map2k2, Mapkapk5, MARC2, Marchf5, Mettl9, Mif, Mif4gd, Mrpl14, Mrpl23-ps1, Mrpl28, Mrpl33, Mrpl36, Mrpl58, Mrps10, Mrps11, Mrps21, Mrps30, Mrps6,
Mrps7, Mrto4, Mtarc1, Mthfd2l, Napa, Naxe, Ndufa11, Ndufa8, Ndufaf6, Ndufb4, Ndufs7, Nme2, Nsmce4a, Nudt19, Nxt1, Oaf, Ostf1, Otub1, Otud1, Pabpc1, Park7, Pdcd2, Pgcka1, Phax, Phf10,
Phf7, Pigx, Pip4p1, Pitpna, Plekha3, Pop5, Ppm1a, Ppp2cb, Ppp2r2d, Ppp2r5c, Prmt3, Prpsap1, Psenen, Ptov1, Rab2a, Rab3ip, Rab4a, Rac1, Rae1, Raly, Rbfa, Rcc1l, Rfxap, Rnasek, Rnf130,
Rnf149, Rnf215, Rp9, Rpl10, Rpl13a, Rpl18, Rpl28, Rpl36al, Rpl37a, Rps12-ps3, Rps13, Rps16-ps2, Rps19bp1, Rps23-ps1, Rps26, Rps7, Ryk, Sap18b, Sar1b, Saraf, Sco2, Siah2, Slc25a3, Slc7a6os, Smap1,
Smdt1, Smyd2, Snrpd2, Snrpg, Snx25, Snx3, Spast, Srm, Srprb, Stard10, Strap, Timm50, Tm2d1, Tma7, Tmbim4, Tmem176a, Tmem176b, Tmem243, Tmem265, Tmem9b, Tomm34, Tomm6, Tonsl, Tpst1, Trim27,
Trim28, Trmt112, Tusc2, Txnl4a, U2af1l4, Ube2d2a, Ube2e3, Ube2j2, Ube2m, Ube2r2, Ubl3, Ubl4a, Ubl5, Uri1, Usp39, Vcf1, Vegfb, Vmn1r65, Vti1b, Wrnip1, Ybx3, Ywhah, Zcrb1, Zfp511, Zfp706

Gene list: Precancerous Featuring P21Waf1 Cip1-Expressing GSE110524 1
Study: GSE110524
